Gene set: Transcript Isoform Putative Motif GSE115451 2
Species: Mus musculus
Database: Enrichr library RNAseq Automatic GEO Signatures Mouse
Study: GSE115451
Set type: genes differentially expressed between conditions of a GEO RNA-seq study

Up-regulated or higher (250):
Abca8b, Rgma, Igf2, Plcd1, Mrgprf, Fzd2, Kcnd2, Ogn, Il20rb, Cdkn1c, Ildr2, Mrc2, Efemp1, Tgfbr2, Tap1, Trim2, Tbc1d2b, Pxn, Slc66a2, Dact1, Slc37a2, Adamts14, Mafb, Def6, Upk3b,
Mb21d2, Clip2, Pth1r, Cd34, Myrf, Adgrl3, Scin, Ptprd, Gata5, Afap1, Sash1, Draxin, Ryr3, Plac1, Igfbp5, Gan, Sbsn, Itm2a, Tgfbi, Lrrc2, Inka1, Il13ra1, Cpz, Ass1, Nectin1,
Map1a, Fam20a, Rgs10, Efna5, Poglut3, Ptgs1, Dap, Sox2, Ky, Tbx15, Tpst1, Entpd3, Spock3, Pkd2, Fbln1, Cbln2, Igdcc4, Prickle1, Pcdh18, Gata6, Vcan, Pamr1, Ephb2, Slco2a1, Map2,
Chl1, Stk26, Rnf213, Nfia, Cdc42ep2, Zfp423, Srgap1, Kera, Trim7, Tmem51, Sardh, Serpinb1a, Anpep, Tpbgl, Plat, Cxxc5, Nbl1, Bmp5, Aqp5, Dock4, Sort1, Loxl1, Raet1d, Stk10, Krtdap,
Dtx2, Sema3d, B4galt5, Igfbp4, Hic1, Ntrk3, Bid, Pcolce, Neurl1a, Card10, Crtap, Abca9, Dcn, Snai2, Tpcn1, Dse, Ehbp1, Plxnd1, Raver2, Gcnt1, Pik3r1, Tnfaip6, Tex15, Stat1, Gpr153,
Dagla, Pwwp2b, Zfpm1, Nckap5, Cntn3, Kazn, Il6st, Map3k14, Dlk1, Arsj, Tspan15, Scara5, Nsg1, Cfap57, Shc2, Rnf112, Mgst3, Arhgdib, Nrk, Sema3c, Bcl11b, Fkbp9, Alcam, Irf1, Zmiz1,
Limk1, Ugdh, Hbb-bs, P3h2, Plxdc2, Sphkap, Tgfbr3, Zfp36l2, Dnm1, Cd248, Nr3c1, Ube2ql1, AIM1, Lhfpl2, Dclk1, Nqo2, Has2, Itga9, Erlin1, Osr2, Arsi, Triobp, Krt90, Tnfaip2, Klhl29,
Ier5l, Vps13c, Ephb1, Foxo6, Net1, Sox9, Hoxc8, Tnfaip8, Camk1d, Eeig2, Jade1, Ptgir, Htr1f, Plekhg3, Tnni2, Lgals9, Osr1, Syt13, Hgf, Piezo2, Tiam1, Ppp1r13b, Gm8113, Hmcn2, Cdon,
Wt1, Rtn4rl1, 1700025G04Rik, Ldb2, Lum, Clmp, Pear1, Oaf, Timp2, Sh3bp5, Csgalnact2, Atp10d, Tmem37, Dapk1, Man2a1, Thy1, Tmem200b, Cped1, S1pr3, Cpne8, Isyna1, Rassf9, Hmcn1, Dtx4, Irx1,
Ahdc1, Tmem132c, Gpsm2, Npy1r, Tns2, Prkce, Zcchc24, Twist2, Mcub, Aldh1a2, Gas1, Sorcs2, Cd82, Vasn, Bnc2, Lsp1, Col3a1, Pi16, Cpm, Isx, Hdac7, Tesc, Efhd1, Sema5a, Elfn1

Down-regulated or lower (250):
Kcnf1 Tcp11l1 Malt1 Mlf1 Adgrb3 Adamts6 Csrp2 Ap1s2 Snap91 Tmeff1 Gnaq Clock Cubn Crym Edn1 Msi1 Lrrc7 Pdgfa Hey1 Serinc5 Rgs7bp Cadm1 Tacr1 Aoah Bex1
Mapk10 Ugt8a Tmcc2 Tbx2 Sox6 Dclk2 Dock5 Podxl Arid3b Vim Hmces Stac Optn Lrrn1 Sdc2 Satb2 Cdk18 Strip2 Armcx1 Golph3l Slc35f1 Gad2 Gkap1 Foxd1 Slco4c1
Aig1 Tmem134 Sap30 Col4a1 Rnf13 Rnf19a Lurap1l Foxg1 Cdh10 Jam2 Fam177a2 Lix1 Bche Fbxo32 Prima1 Nbea Pdzph1 Ddc Rb1 Cend1 Tmc7 Cryz Myl9 Cobl Igf1r
Tshr Spink10 Sox13 Syt14 Tmem47 Tmem229b Ubr5 Slc16a11 Fermt2 Scrn1 Pde4d Ckb Abtb2 Frmd5 Zfp462 Dab1 Atp10a Aadat Ebp Hap1 Lama1 Xkr4 Tspan13 Ptchd4 Gja5
Nap1l2 Papss1 Epb41l2 Cnr1 Mycl Sh3bgrl Tmsb4x Grb10 Bmp2k AA414768 Ago1 Rgs12 Jcad Grm8 Bcor Sipa1l2 Rps6ka5 Limch1 Irak1bp1 Pkp2 Celsr2 Cyyr1 Acp6 Msc Afap1l1
Wbp1 Frat2 Adipor2 Sall2 Slc13a3 Tenm4 Dcaf12l1 Spry4 Nnat Syk Mllt3 Slc6a6 Carnmt1 Pgap4 Swap70 Gprin3 Plekha7 Kif5c Lama2 Ncoa7 Dmd 4930519F16Rik Rdh10 Adcy1 Uchl1
Rai14 Lrp4 Pip4p2 Lgr4 Tesk2 Phf21b Hey2 Armcx4 Camk2d Cpne3 Bcl11a Sox21 Tmem64 Limk2 Sorcs1 Plcb1 Cdc14a Garnl3 F2r Alkal1 Kpna7 Ctsc Fmnl2 Unc13b Pik3cb
Cacnb3 Eml5 Tmem35a Pik3c2a Zfp704 Tjp2 Stard5 Kcnk13 Mpzl1 Fhod3 Cd109 Usp9x Scube3 Fzd3 C1qtnf3 Cdh6 Nat8f7 Grik5 Adap1 Bdnf Nrbp2 Epha7 Myo10 Cdc40 Hsd17b12
Slc22a3 Ankrd29 Gm5105 Unc5d Rgs2 Slc16a13 Rbp1 Abcc12 Sostdc1 Neurog2 Fblim1 Il1rn Mfap3l Dennd11 Pgm1 Cacng7 Chic1 Stambpl1 Mcam Adrb3 Ntn4 Hes6 Acan Trim43c Zfp580
Herc3 Ascl1 Hivep1 Sypl2 Tnfrsf11b Adh7 Ammecr1 Kif1a Cux1 Zswim5 Tspan33 Agrn Sgcz Ccn2 Sdr42e2 Pam Mkx Slco5a1 Btla Scg5 Plch1 Nuak1 Fbxo40 Actg2 Dpysl3
